Gene set: Termination Checkpoint Preferentially Extragenic GSE133109 1
Species: Homo sapiens
Database: Enrichr library RNAseq Automatic GEO Signatures Human
Study: GSE133109
Set type: genes differentially expressed between conditions of a GEO RNA-seq study

Up-regulated or higher (250):
CYB5B, DNMT3B, MUC13, DKK1, EEIG2, CTBP2P8, PRAME, TMPPE, LYPD3, CLSPN, MYO5C, SNRPN, DOP1B, NRBF2P5, WIPF1, RCOR3, AC013429.5, ALDH3A2, MED23, SLC22A3, CPS1, GBP3, HERC1, GYG2, IFI30,
CALU, ELOVL2, CAP2P1, ADA, FOXP2, PALMD, CCN3, BRPF3, HELLS, RP11-44D5.1, PZP, SORBS2, SAMD9L, RP11-19G24.2, CTC-559E9.13, GJC1, CD24, PHGDH, EMP2, AP000769.1, BST2, EFR3B, USP6NL, ACAT2, LAMA1,
EXOC6, PGM3, PRR13P1, PRR4, GLCE, FN3KRP, RP11-170N16.2, ENPEP, LAMA3, HMGB3P9, SPICE1, AKR1C1, ANGPTL3, SNCA, CYSTM1, CEBPA, RAB3B, TCIM, RP11-172F4.2, WLS, CRABP1, GTF2I, RP11-544M22.13, ARFGAP3, NCAPG2,
TRIM34, DUSP16, AC079807.3, IMMT, CHD1L, CENPK, HIGD1AP6, GSTM4, AK3P3, TNFSF10, MYL6, ZNF738, ALPP, AKR1C3, CHRFAM7A, SLC16A6, RP11-570L14.1, CCNE2, STING1, RPL7AP34, TM4SF1, NES, MSRB3, CASP1, ABCA8,
EEF1DP3, FUCA1, COL15A1, GPR21, COL4A5, HEATR5A, PKDCC, SELENOP, TAS2R30, NPTX1, CAST, RP3-525L6.2, AKAP12, PLAC8, SVIL, AC002553.4, KYNU, XPR1, PDE7B, COMMD7, GPR78, CKMT1B, MAGED2, RP11-380G5.3, RP11-504P24.3,
REEP1, ITGB3BP, ARID5B, TPT1P12, KRT80, TRAF3IP2, DUTP2, CKLF, H1-0, PTK7, LGALS3BP, FOSL2, GNRH1, ARHGAP32, PLEKHG1, LGR4, SNAP25, AC012513.4, SIPA1L2, ENC1, KLHL13, RIMS3, E2F7, DOCK10, SLPI,
TUBGCP3, SMARCA1, MYCN, SFN, BNIP3P42, RALGPS1, TAX1BP3, AFF1, P2RY6, UBE2CP3, RRM2, GAS2L3, AMOTL1, SH3BGRL3, VWA5B1, MAP2K6, FKBP1B, ERAP1, SMC5, INTS7, C1orf21, TTLL7, CTSB, SIK1, AQP3,
PTPN2P1, DAPK1, HSD17B4, PLAUR, TENM3, ANGPTL1, GLI3, PDLIM3, CPA4, RP11-810D13.1, STON2, TANC2, FTL, S100A4, PHPT1, SP140L, NRCAM, UBE2L2, ABCA1, PDZD2, L1CAM, ZNF792, CEP128, S100A6, PLP2,
NUSAP1, ABHD3, ST7, ALDOC, PPP2R2B, GSDME, VAV3, RALGAPA2, PROS1, TFRC, MCTP2, RP11-470B22.1, YRDCP2, CEMIP2, PEG10, PBXIP1, TIMELESS, PCDHGB1, NOSTRIN, CISD2, PXDN, RPL10, SLC43A3, AP002381.2, BAG1,
CTC-295J13.3, MCAM, FTH1, NDRG3, ETNPPL, KNL1, EXOC2, SMOC1, SYNM, KIF13A, PDE3A, H3C4, RHOV, HKDC1, RPL7P25, TDRD9, H2AC18, YWHAQP6, NEURL1B, MFGE8, GLB1, TTC3, ADD3, SPINK6, WDR44

Down-regulated or lower (250):
A2M, ABCA4, ABCC2, AC007318.5, AC009948.7, AC013444.1, ACTMAP, ADHFE1, ADPRHL1, ADTRP, AFAP1L2, AL450992.6, ALDH3A1, ANAPC15, ANKRD24, ANKRD31, ANKRD34A, ANO2, AOC3, APOBR, APOLD1, ARB2BP, ARHGAP30, ARHGAP4, ARMC12,
ASZ1, ATP6V1E2, AXDND1, BABAM2, BBOF1, BCL6B, BHLHE41, BMS1P3, BTK, C14orf93, C18orf63, C1orf116, C1QTNF6, C5, C9orf43, CATSPERE, CBLN3, CBX3P2, CCL25, CCT6B, CDNF, CEP63, CFAP276, CFAP43, CFAP57,
CHD5, CLECL1, COL2A1, COL5A2, CPA2, CSPG4P11, CTD-2008P7.6, CTD-2104P17.1, CXCR5, DARS2, DBIL5P, DNAH12, DNM1P51, DOCK2, DPRX, DPY19L2P1, DUXAP2, EHF, ELFN1, ENO3, F5, F8, FAM174B, FAM86EP, FAM86JP,
FBXO47, FCGBP, FGF17, FHAD1, GARIN2, GAS2L2, GDF9, GLP2R, GLS2, GNGT2, GOLGA6B, GOLGA8N, GPR19, GPR61, GRIK5, H2AC11, H2AC19, H2BC16P, H2BC19P, H2BC20P, H2BC6, H3C6, H4C9, HDC, HJV,
HMCN1, HNRNPA1P66, HNRNPKP1, HOXA11, HOXA7, HRNR, HSPA1L, IER3, IL23A, INCA1, INHBC, IQCH, ITGB6, KAZALD1, KLF18, KLHL3, KLKB1, KLLN, KNG1, KRT17P4, KRT7, LAMA2, LEKR1, LINC03040, LIPT2,
LPXN, LTA, LYAR, MARCHF10, MEIOSIN, METAP1D, MICAL2, MPL, MRGPRF, MRPL35P2, MST1L, MST1P2, MTATP6P24, MTCO3P24, MTND5P33, MTTP, MUC2, MYADML2, MYC, MYH15, NCAM1, NIFKP8, NLGN3, OARD1, OR5BK1P,
OR8T1P, OSM, OVGP1, PADI1, PAN2, PARP3, PAX8, PCSK5, PFKFB1, PGBD4P3, PIGP, PIGV, PJVK, PKD2L1, PKDREJ, PKHD1L1, PLA2G6, PLAU, PPP1R10, PPP1R10P1, PRKG1, PSG7, PSG9, QPCT, RAPGEF3,
RFESD, RIDA, RNASEK-C17orf49, ROS1, RP11-109M19.4, RP11-113K21.3, RP11-1379J22.7, RP11-178C3.1, RP11-213G2.5, RP11-339F13.2, RP11-344P13.3, RP11-438L7.3, RP11-472B18.1, RP11-50E11.2, RP11-611O2.2, RP11-96C23.11, RP3-419C19.2, RPF2P1, RPGRIP1, RPL12P42, RPL13AP20, RPL21P13, RPL26L1, RPLP1P6, RPS4XP19,
RPSAP64, RUMY4, S100A2, S100A3, SEZ6, SHISA7, SHLD2P1, SLC25A25, SLC2A2, SLC38A4, SMC1B, SMIM2, SPAAR, SPAG6, SPATA9, SPO11, SRL, SSMEM1, SSR4P1, SSTR3, SYNGR4, SYNPO2, SYTL2, TCHH, TEKT5,
TENM2, THAP9, TK2, TKFC, TMIE, TRAF1, TRIM55, TRIM80P, TTC41P, TUBA4B, TULP2, U91328.2, VARS1, WDR25, WDR87, WNK3, ZC3H4, ZCWPW1, ZMAT1, ZNF143, ZNF287, ZNF341, ZNF425, ZNF658B, ZNF862
